# CPC008 MCF7 24H-vu0418939-2-10.0

Organism: Homo sapiens
Source: Enrichr library LINCS L1000 Chem Pert
Set type: genes differentially expressed after treatment with a drug or compound
Resource: https://clue.io/

Up-regulated or higher (134):
CAPRIN1 NOP14-AS1 TLCD3A FAIM DPM2 PPP6R1 ZXDB TRIM13 DBP CYP1A2 UBQLN2 CNPPD1 DKFZP434A062 ZC3H7B NR4A1 ID4 DPYSL4 AASS MS4A12 CD55 PPIA FOXG1 CLU ATXN10 HNRNPA3
BHLHE40 PLCE1 GRN HAVCR1 LDHA IFT20 UGT8 TAFAZZIN GSG1 NASP CPD HHLA1 MVB12B UNC93B1 HUNK ITCH ADCYAP1 ADAMTS8 POU3F2 ZSWIM1 CALU ITGA2B STIMATE OPRPN KHDRBS3
SYNGR3 KIF15 PPP1R17 JMJD7 ARHGAP19 CDKN2D CBLL1 ABCF2 AKT1 TENT4A NUP42 KIR2DS5 HTR3A NKAPD1 ADH5 AP3D1 PTK2B OTOF SHTN1 ALDH1L1 GNL3L CDHR1 CEP164 TAPBPL IFT122
LOC100499177 PAX4 ITGB1 FLJ42627 PTPRC ERLIN1 PSMB8 PPFIBP2 IDUA KATNA1 ZXDC DTX2 ASMTL GTF2H3 KCNJ12 PKP3 MIA2 KAT7 GRID2 NOX4 AMACR PTGES TANK TDRD3 SEC63
APOE PRPF18 LMO4 NPRL3 CD300A ZWILCH KIF22 ZBTB24 KDM4A KCNJ3 EIF3M CEP76 MAPRE3 RENBP HACL2 PATJ ZWINT PRY DTNA CMAS ARHGAP22 CDC14A ERAL1 BIRC2 APC2
GADD45B TCP11L1 ABCA4 INF2 APEH GHR SYNRG TBC1D1 CFH

Down-regulated or lower (135):
STAT5B, ASIC1, C22orf31, CIRBP, AMH, EFCAB14, GABRR2, ATP6V1D, CCDC33, GPATCH3, CACNB1, CPNE3, CHIC2, CISD1, DCP1A, FLJ11292, CASP2, ARMC8, TGFBR2, ASPN, ARHGDIB, BLOC1S1, BAD, MRPS16, C6orf62,
CNOT4, ANXA5, CDC14A, ZNHIT6, PLXND1, KIFBP, ACRV1, BTN3A1, NIBAN1, GFI1B, CES3, ANXA11, ANKRD2, BABAM2, BLNK, GRK3, ARMH3, MYL9, H2AZ2, ATP5MJ, AMD1, DUSP3, TICAM1, CAPNS1, CIB2,
ARHGAP25, LSR, TFDP1, OPLAH, IKBKB, MSH6, ANKRD36BP2, AASDHPPT, CASP10, BCLAF1, ALAD, RETREG2, ARL6IP1, TPD52L2, ESS2, EPB41L1, CD207, PSME2, ANXA2, TIMM17B, CXCR3, BCAR3, CD47, CNIH1, PIN1,
KEAP1, CASP3, ADCY1, GUCY1A2, EED, SATB1, ASB1, GFER, DEGS1, CDKL5, KYAT3, HROB, CHD3, SACK1E, CD86, NRSN2, FERMT2, PIP4K2B, ADAM5, DHRS2, REX1BD, CEP135, H2BC5, ARRB2, ACTB,
BACE2, CD7, ZMYM2, RPN1, GPRC5B, PRKACA, ATP9A, TJP1, ZNF862, HADHB, CENPA, ADGRB1, UBE2L6, EIF4EBP1, OXCT1, C2CD2, IL1R1, CYP3A43, FGFR2, NRTN, EGFR, BAHD1, CALM1, GPX7, TMCO1,
BTF3, CMPK1, NALF2, DAXX, COASY, FAM215A, DDOST, MNAT1, CD84, ZC2HC1C
